Azithromycin (hydrate)_BT-474
Homo sapiens, Harmonizome dataset Tahoe Therapeutics Tahoe 100M Perturbation Atlas

Azithromycin (hydrate) perturbation in BT-474 cell line (Tahoe Therapeutics)

Set type: drug perturbation
Association: gene-drug perturbation associations by differential expression of gene following drug perturbation
Measurement: gene expression by RNA-seq

Increased expression (100):
VMP1, RPL23, FBXL20, HSP90AA1, HSP90AB1, ARIH1, STAT1, GBE1, FNDC3A, SET, INTS6, NCOA3, RPS2, HSP90B1, SP100, MCL1, EIF2AK2, PDLIM5, GAPDH, EXT1, RABGEF1, ZSWIM6, RPS6KA3, IFI6, BAZ1A,
KTN1, DSPP, ADARB1, FAM13A, TPD52, RAB7A, KDM2A, RPL19, TMTC2, ATP2B1, DTNA, MED13, VCL, CENPF, HNRNPU, LIMCH1, PARP14, NRIP1, VEGFA, FAM168A, PLSCR1, KPNA4, DOCK5, PRRC2C, ANKRD11,
ANKRD12, HIVEP2, PFDN4, HNRNPC, RPS12, ENO1, G2E3, TOP2A, DNAJC5, CDK13, ITCH, GRB10, SMC4, NEK7, BBX, ZC3HAV1, SMG1, GULP1, HSPD1, HSPA8, PNN, FBXO11, STRN3, WSB1, TAF15,
KMT2E, CTNNA1, P4HA1, PRR11, NIPBL, ARID4B, LUC7L3, ERBIN, YAP1, RTN3, AFF1, RAD51B, CSNK1A1, SETD5, FHIP1A, CKAP5, SENP6, RCOR1, GOLGB1, NFAT5, ZNF292, STK4, HELZ, ZNF148, ANKHD1

Decreased expression (100):
- ZMYND8 (zinc finger MYND-type containing 8)
- HMGCS1 (3-hydroxy-3-methylglutaryl-CoA synthase 1)
- ACACA (acetyl-CoA carboxylase alpha)
- SCD (stearoyl-CoA desaturase)
- ACSS2 (acyl-CoA synthetase short chain family member 2)
- ERBB2 (erb-b2 receptor tyrosine kinase 2)
- LASP1 (LIM and SH3 protein 1)
- THSD4 (thrombospondin type 1 domain containing 4)
- CATSPERB (catsper channel auxiliary subunit beta)
- TRPS1 (transcriptional repressor GATA binding 1)
- INPP4B (inositol polyphosphate-4-phosphatase type II B)
- ASPH (aspartate beta-hydroxylase)
- PTMA (prothymosin alpha)
- IGFBP5 (insulin like growth factor binding protein 5)
- PBX1 (PBX homeobox 1)
- CCND1 (cyclin D1)
- RARRES1 (retinoic acid receptor responder 1)
- FADS2 (fatty acid desaturase 2)
- TMSB4X (thymosin beta 4 X-linked)
- TMSB10 (thymosin beta 10)
- TMEM123 (transmembrane protein 123)
- NEDD4L (NEDD4 like E3 ubiquitin protein ligase)
- FASN (fatty acid synthase)
- KRT8 (keratin 8)
- MLLT6 (MLLT6, PHD finger containing)
- ZFP36L1 (ZFP36 like 1 zinc finger CCCH-type)
- EHMT1 (euchromatic histone lysine methyltransferase 1)
- AHNAK (AHNAK nucleoprotein)
- ABCC3 (ATP binding cassette subfamily C member 3)
- DDX5 (DEAD-box helicase 5)
- BCAS1 (brain enriched myelin associated protein 1)
- SHROOM3 (shroom family member 3)
- DUSP4 (dual specificity phosphatase 4)
- IL1RAPL2 (interleukin 1 receptor accessory protein like 2)
- YPEL2 (yippee like 2)
- TTC6 (tetratricopeptide repeat domain 6)
- RESF1 (retroelement silencing factor 1)
- MUC6 (mucin 6, oligomeric mucus/gel-forming (gene/pseudogene))
- PTPRN2 (protein tyrosine phosphatase receptor type N2)
- DNAH14 (dynein axonemal heavy chain 14)
- ELOVL5 (ELOVL fatty acid elongase 5)
- TRAPPC9 (trafficking protein particle complex subunit 9)
- NAALADL2 (N-acetylated alpha-linked acidic dipeptidase like 2)
- KRT18 (keratin 18)
- GRB7 (growth factor receptor bound protein 7)
- ZNF217 (zinc finger protein 217)
- TC2N (tandem C2 domains, nuclear)
- KAZN (kazrin, periplakin interacting protein)
- KRT19 (keratin 19)
- TBL1XR1 (TBL1X/Y related 1)
- MSMO1 (methylsterol monooxygenase 1)
- MDM2 (MDM2 proto-oncogene)
- YWHAB (tyrosine 3-monooxygenase/tryptophan 5-monooxygenase activation protein beta)
- SHANK2 (SH3 and multiple ankyrin repeat domains 2)
- LRBA (LPS responsive beige-like anchor protein)
- CD164 (CD164 molecule)
- ANK3 (ankyrin 3)
- FTH1 (ferritin heavy chain 1)
- PSMD3 (proteasome 26S subunit, non-ATPase 3)
- SERPINB4 (serpin family B member 4)
- KRT7 (keratin 7)
- NCAM2 (neural cell adhesion molecule 2)
- FDPS (farnesyl diphosphate synthase)
- ZBTB20 (zinc finger and BTB domain containing 20)
- OSMR (oncostatin M receptor)
- NCOA7 (nuclear receptor coactivator 7)
- PTPRK (protein tyrosine phosphatase receptor type K)
- TP53INP2 (tumor protein p53 inducible nuclear protein 2)
- ARHGAP32 (Rho GTPase activating protein 32)
- PLCB4 (phospholipase C beta 4)
- CCNI (cyclin I)
- ARID5B (AT-rich interaction domain 5B)
- ACSL1 (acyl-CoA synthetase long chain family member 1)
- ZFAND3 (zinc finger AN1-type containing 3)
- SERPINB3 (serpin family B member 3)
- GDPD1 (glycerophosphodiester phosphodiesterase domain containing 1)
- NIBAN2 (niban apoptosis regulator 2)
- FDFT1 (farnesyl-diphosphate farnesyltransferase 1)
- PGK1 (phosphoglycerate kinase 1)
- PLCB1 (phospholipase C beta 1)
- ALDH3B2 (aldehyde dehydrogenase 3 family member B2)
- ACTN4 (actinin alpha 4)
- TNS3 (tensin 3)
- PKM (pyruvate kinase M1/2)
- MYL12A (myosin light chain 12A)
- TENM2 (teneurin transmembrane protein 2)
- RAB27B (RAB27B, member RAS oncogene family)
- CYP1B1 (cytochrome P450 family 1 subfamily B member 1)
- MUSK (muscle associated receptor tyrosine kinase)
- SERPINA3 (serpin family A member 3)
- UBC (ubiquitin C)
- TAPBP (TAP binding protein)
- ACSL3 (acyl-CoA synthetase long chain family member 3)
- S100A8 (S100 calcium binding protein A8)
- SEMA3C (semaphorin 3C)
- LOC112694756 (uncharaterized LOC112694756)
- TMC5 (transmembrane channel like 5)
- DLG1 (discs large MAGUK scaffold protein 1)
- PIK3R3 (phosphoinositide-3-kinase regulatory subunit 3)
- SQLE (squalene epoxidase)
